Organism: Homo sapiens
Source: Harmonizome dataset Tahoe Therapeutics Tahoe 100M Perturbation Atlas
Set type: drug perturbation
Association: gene-drug perturbation associations by differential expression of gene following drug perturbation
Measurement: gene expression by RNA-seq

Increased expression (100):
- SOD2 (superoxide dismutase 2)
- MCL1 (MCL1 apoptosis regulator, BCL2 family member)
- LAMC2 (laminin subunit gamma 2)
- PLEC (plectin)
- SPAG9 (sperm associated antigen 9)
- LAMB3 (laminin subunit beta 3)
- MYH9 (myosin heavy chain 9)
- SLTM (SAFB like transcription modulator)
- ERRFI1 (ERBB receptor feedback inhibitor 1)
- HNRNPU (heterogeneous nuclear ribonucleoprotein U)
- PITPNC1 (phosphatidylinositol transfer protein cytoplasmic 1)
- KRT18 (keratin 18)
- ARGLU1 (arginine and glutamate rich 1)
- DSCAM (DS cell adhesion molecule)
- ARRDC3 (arrestin domain containing 3)
- PPP1R15A (protein phosphatase 1 regulatory subunit 15A)
- DSPP (dentin sialophosphoprotein)
- CES1 (carboxylesterase 1)
- FZR1 (fizzy and cell division cycle 20 related 1)
- VOPP1 (VOPP1 WW domain binding protein)
- MCTP1 (multiple C2 and transmembrane domain containing 1)
- NSUN6 (NOP2/Sun RNA methyltransferase 6)
- LMO7 (LIM domain 7)
- EGFR (epidermal growth factor receptor)
- RNF213 (ring finger protein 213)
- PTPRJ (protein tyrosine phosphatase receptor type J)
- RPL7 (ribosomal protein L7)
- PGK1 (phosphoglycerate kinase 1)
- NAMPT (nicotinamide phosphoribosyltransferase)
- MYO1E (myosin IE)
- HIVEP2 (HIVEP zinc finger 2)
- GNPDA1 (glucosamine-6-phosphate deaminase 1)
- HERC4 (HECT and RLD domain containing E3 ubiquitin protein ligase 4)
- GSK3B (glycogen synthase kinase 3 beta)
- PABPC1 (poly(A) binding protein cytoplasmic 1)
- ARIH1 (ariadne RBR E3 ubiquitin protein ligase 1)
- SMAD3 (SMAD family member 3)
- CEMIP (cell migration inducing hyaluronidase 1)
- VCL (vinculin)
- PPFIA1 (PPFI scaffold protein A1)
- ARL5B (ARF like GTPase 5B)
- ANXA2 (annexin A2)
- MKI67 (marker of proliferation Ki-67)
- ANKRD10 (ankyrin repeat domain 10)
- FHIP1A (FHF complex subunit HOOK interacting protein 1A)
- KCNMA1 (potassium calcium-activated channel subfamily M alpha 1)
- NDE1 (nudE neurodevelopment protein 1)
- BZW1 (basic leucine zipper and W2 domains 1)
- TBC1D22A (TBC1 domain family member 22A)
- RPS6KA3 (ribosomal protein S6 kinase A3)
- TNIP1 (TNFAIP3 interacting protein 1)
- MAP7 (microtubule associated protein 7)
- AGO2 (argonaute RISC catalytic component 2)
- ABTB2 (ankyrin repeat and BTB domain containing 2)
- ANO6 (anoctamin 6)
- STAT1 (signal transducer and activator of transcription 1)
- ROBO1 (roundabout guidance receptor 1)
- AKAP12 (A-kinase anchoring protein 12)
- ELL2 (elongation factor for RNA polymerase II 2)
- ZC3H11A (zinc finger CCCH-type containing 11A)
- ABLIM1 (actin binding LIM protein 1)
- NPC1 (NPC intracellular cholesterol transporter 1)
- PDLIM5 (PDZ and LIM domain 5)
- SPTBN1 (spectrin beta, non-erythrocytic 1)
- RICTOR (RPTOR independent companion of MTOR complex 2)
- PPP6R3 (protein phosphatase 6 regulatory subunit 3)
- BHLHE40 (basic helix-loop-helix family member e40)
- NR4A2 (nuclear receptor subfamily 4 group A member 2)
- FAT1 (FAT atypical cadherin 1)
- HOMER1 (homer scaffold protein 1)
- USP53 (ubiquitin specific peptidase 53)
- IGF1R (insulin like growth factor 1 receptor)
- ATP13A3 (ATPase 13A3)
- SMURF1 (SMAD specific E3 ubiquitin protein ligase 1)
- LAMA4 (laminin subunit alpha 4)
- BACE2 (beta-secretase 2)
- ST14 (ST14 transmembrane serine protease matriptase)
- RAB7A (RAB7A, member RAS oncogene family)
- HSPA8 (heat shock protein family A (Hsp70) member 8)
- PYGL (glycogen phosphorylase L)
- HOOK2 (hook microtubule tethering protein 2)
- BMP6 (bone morphogenetic protein 6)
- PRKAR1A (protein kinase cAMP-dependent type I regulatory subunit alpha)
- MACF1 (microtubule actin crosslinking factor 1)
- SCD (stearoyl-CoA desaturase)
- PPP2R2C (protein phosphatase 2 regulatory subunit Bgamma)
- CAMTA1 (calmodulin binding transcription activator 1)
- MYO5B (myosin VB)
- HUWE1 (HECT, UBA and WWE domain containing E3 ubiquitin protein ligase 1)
- RUNX1 (RUNX family transcription factor 1)
- ADAR (adenosine deaminase RNA specific)
- OGA (O-GlcNAcase)
- GRB10 (growth factor receptor bound protein 10)
- CD55 (CD55 molecule (Cromer blood group))
- SQSTM1 (sequestosome 1)
- SMG1 (SMG1 nonsense mediated mRNA decay associated PI3K related kinase)
- CASC3 (CASC3 exon junction complex subunit)
- KIAA1217 (KIAA1217)
- MARF1 (meiosis regulator and mRNA stability factor 1)
- BIRC3 (baculoviral IAP repeat containing 3)

Decreased expression (100):
- GAPDH (glyceraldehyde-3-phosphate dehydrogenase)
- HSP90B1 (heat shock protein 90 beta family member 1)
- ERO1A (endoplasmic reticulum oxidoreductase 1 alpha)
- MT2A (metallothionein 2A)
- TXNRD1 (thioredoxin reductase 1)
- UBC (ubiquitin C)
- TMSB10 (thymosin beta 10)
- PKM (pyruvate kinase M1/2)
- RPS27A (ribosomal protein S27a)
- ASPH (aspartate beta-hydroxylase)
- BRWD1 (bromodomain and WD repeat domain containing 1)
- SEC61G (SEC61 translocon subunit gamma)
- P4HB (prolyl 4-hydroxylase subunit beta)
- NDRG1 (N-myc downstream regulated 1)
- P4HA1 (prolyl 4-hydroxylase subunit alpha 1)
- CAV1 (caveolin 1)
- HSPA5 (heat shock protein family A (Hsp70) member 5)
- PDIA3 (protein disulfide isomerase family A member 3)
- PHLDA1 (pleckstrin homology like domain family A member 1)
- DDX17 (DEAD-box helicase 17)
- LRBA (LPS responsive beige-like anchor protein)
- RPS3 (ribosomal protein S3)
- FTH1 (ferritin heavy chain 1)
- GRAMD1B (GRAM domain containing 1B)
- SCEL (sciellin)
- SLC7A11 (solute carrier family 7 member 11)
- FTL (ferritin light chain)
- ACTG1 (actin gamma 1)
- MGST1 (microsomal glutathione S-transferase 1)
- CCNI (cyclin I)
- ZBTB20 (zinc finger and BTB domain containing 20)
- GPRC5A (G protein-coupled receptor class C group 5 member A)
- POTEF (POTE ankyrin domain family member F)
- TMOD3 (tropomodulin 3)
- BPTF (bromodomain PHD finger transcription factor)
- LDHA (lactate dehydrogenase A)
- MAML3 (mastermind like transcriptional coactivator 3)
- TMEM165 (transmembrane protein 165)
- RPL23 (ribosomal protein L23)
- ANKHD1 (ankyrin repeat and KH domain containing 1)
- CAV2 (caveolin 2)
- AKAP9 (A-kinase anchoring protein 9)
- FOXP1 (forkhead box P1)
- RBM25 (RNA binding motif protein 25)
- ANKRD12 (ankyrin repeat domain 12)
- TMTC2 (transmembrane O-mannosyltransferase targeting cadherins 2)
- ZNF638 (zinc finger protein 638)
- ATP2A2 (ATPase sarcoplasmic/endoplasmic reticulum Ca2+ transporting 2)
- LRP12 (LDL receptor related protein 12)
- TAOK1 (TAO kinase 1)
- CYP24A1 (cytochrome P450 family 24 subfamily A member 1)
- MGAT4C (MGAT4 family member C)
- CBL (Cbl proto-oncogene)
- ROCK1 (Rho associated coiled-coil containing protein kinase 1)
- TAOK3 (TAO kinase 3)
- MT1X (metallothionein 1X)
- DLG1 (discs large MAGUK scaffold protein 1)
- NT5C2 (5'-nucleotidase, cytosolic II)
- RPL35A (ribosomal protein L35a)
- PCBP2 (poly(rC) binding protein 2)
- PDIA6 (protein disulfide isomerase family A member 6)
- WSB1 (WD repeat and SOCS box containing 1)
- RPLP1 (ribosomal protein lateral stalk subunit P1)
- SMYD3 (SET and MYND domain containing 3)
- HM13 (histocompatibility minor 13)
- ANKRD11 (ankyrin repeat domain 11)
- UGGT2 (UDP-glucose glycoprotein glucosyltransferase 2)
- TBC1D5 (TBC1 domain family member 5)
- RPL37A (ribosomal protein L37a)
- EIF4G3 (eukaryotic translation initiation factor 4 gamma 3)
- SEC24D (SEC24 homolog D, COPII component)
- ZMYND8 (zinc finger MYND-type containing 8)
- ITFG1 (integrin alpha FG-GAP repeat containing 1)
- GOLGA4 (golgin A4)
- TTC3 (tetratricopeptide repeat domain 3)
- MYOF (myoferlin)
- NUCKS1 (nuclear casein kinase and cyclin dependent kinase substrate 1)
- EXOC6B (exocyst complex component 6B)
- RPS6 (ribosomal protein S6)
- VTI1A (vesicle transport through interaction with t-SNAREs 1A)
- KMT2E (lysine methyltransferase 2E (inactive))
- PHF21A (PHD finger protein 21A)
- PFN1 (profilin 1)
- SON (SON DNA and RNA binding protein)
- ZFAND3 (zinc finger AN1-type containing 3)
- BIRC6 (baculoviral IAP repeat containing 6)
- CEACAM5 (CEA cell adhesion molecule 5)
- THOC2 (THO complex subunit 2)
- FRYL (FRY like transcription coactivator)
- PARD3 (par-3 family cell polarity regulator)
- S100A10 (S100 calcium binding protein A10)
- PTEN (phosphatase and tensin homolog)
- LUC7L3 (LUC7 like 3 pre-mRNA splicing factor)
- BBX (BBX high mobility group box domain containing)
- PHKB (phosphorylase kinase regulatory subunit beta)
- UHMK1 (U2AF homology motif kinase 1)
- VPS13B (vacuolar protein sorting 13 homolog B)
- RPL31 (ribosomal protein L31)
- ITCH (itchy E3 ubiquitin protein ligase)
- SCFD1 (sec1 family domain containing 1)

Gene list: Carbamazepine_NCI-H1573
Carbamazepine perturbation in NCI-H1573 cell line (Tahoe Therapeutics)
